# 14d ETN

Organism: Rattus norvegicus
Source: Enrichr library TG GATES 2020
Set type: genes differentially expressed in rat or human cells and tissues after a compound
Resource: https://toxico.nibiohn.go.jp/english/

Genes (95):
Abtb3 Acadsb Acot2 Acot3 Acot4 Ahsp Alas2 Alox15 Arfgap1 Arsb Tat Atosa Ca3 Ccdc77 Cdc25b Cdr2 Cebpz Cib2 Cimap1b Cmpk2 Crybg2 Csnk1d Cul2 Cxhxorf38 Cyb561
Cyp17a1 Dck Ddx17 Eif4ebp3 Elavl1 Eprs1 Fam89a Fcmr Fmo1 Foxo3 Gfra1 Gnmt Gsta3 Gstp3 Gucy1b2 Hmgcr Hsd17b7 Hsdl2 Id2 Idi1 Inmt Ldhb Lgsn LOC100911506 LOC100912041
LOC102549203 Lox Lrrn4 Mdh1 Miox Mlc1 Neurl1 Nox4 Pf4 Pik3c2g Pld1 Ppm1f Pptc7 Ptgis Rab30 Rbm15 Rbp7 Rec114 Retreg1 Rgs16 Rnf144a Rtel1 S100a3 S100a6 Sds
Siglecf Slc13a3 Slc16a6 Slc17a4 Slc1a2 Ca1 Slc4a1 Slc6a6 Slco1a6 Snx11 Sqle St6gal1 Sult2a6 Tmcc2 Tor3a Trib1 Uba5 Zfp189 Zfp354a Zfp958l1
